# Mrna Profile Bmi1 Qbc939 GSE163175 1

Organism: Homo sapiens
Source: Enrichr library RNAseq Automatic GEO Signatures Human
Set type: genes differentially expressed between conditions of a GEO RNA-seq study

Up-regulated or higher (250):
SLC2A2, CAPN6, CCT8, MRPL3, DDX18, TFF3, FXYD3, C5orf15, DNAJC12, AMD1, ARL2BP, GNAI3, RPS29, ATP5F1E, SF3B1, SPP1, UQCC5, POF1B, TYW3, SLC26A2, XRCC4, SOAT1, HES6, MZT1, SMC3,
SBSPON, LIMA1, TDP2, ZC3H15, TBC1D15, NDUFA5, ERGIC2, ECHDC1, CSE1L, RAD51AP1, HMGCR, SARNP, METAP2, IDH1, PPP1CB, COPB1, SPINK1, CAPZA2, UCHL5, PAIP2, ROMO1, IPO7, NSA2, TWF1, SERINC1,
OST4, DEK, GABARAP, CEBPZ, DLD, TXNDC9, PROM1, ANXA1, PLS1, TUBA1A, SEPTIN2, KIF23, FAM89B, CAPZA1, TFRC, ABCE1, MBNL1, TARS1, SCP2, LMAN1, CDK1, POLR2B, IBTK, ZNF146, MT-ND3,
HMGCS1, STK26, BKGD, LDHB, FYTTD1, VPS35, ZNF614, EIF5B, GTF2B, FAR1, DNAJA1, PLCB4, MMP1, SEC62, XRCC5, UBL5, CENPF, PSMA4, SLC12A2, IFI27L2, UQCRQ, TTC3, CCT2, EIF3M, PJA2,
NRDC, ZFR, RAP1GAP, DYNC1I2, CCT6A, MCM6, ATP6V1D, SMARCA1, PDCD4, PROS1, IL6ST, MGST3, PSMD14, PRPF40A, ITGB1, LAMTOR3, HNRNPH2, DDX46, SCOC, HIF1A, NMD3, ECT2, NDUFA13, CRYZ, GSKIP,
MATR3, TBC1D23, HAT1, NOL11, SLC38A11, SNRPD1, PIGK, BZW1, SRP72, SSB, PPIG, RBBP8, S100A2, PSMA2, NAA15, MAPK6, HDAC2, DCUN1D1, PRC1, RRM1, DYNLT3, S100A4, SCFD1, HMMR, TAX1BP1,
ZMPSTE24, CHORDC1, PHF6, SNX4, CAND1, OPA1, NAA38, GBP2, AKR1C1, COPS2, COX5B, ATAD2, HSPD1, BCLAF1, RAB26, MDK, PSMD12, ZNF350, ACSL4, ALG5, FANCI, TMEM167A, AIMP1, PSMC6, TPR,
RPL22L1, CKAP2, FNBP1L, NDUFB2, TVP23B, DDX3X, TMEM258, FXR1, SEPTIN7, IDI1, TTR, ATP5MK, RPL7, EIF3E, PRELID3B, GMFB, EPRS1, PDCD10, HNRNPH3, CBX3, RSL24D1, MANEA, NPM1, SELENOW, PON2,
VDAC3, TSPAN6, STMN1, AKR1C3, FXYD2, NAE1, HAUS1, CCNG1, UBE2V2, TFAM, EIF2S2, ANLN, C11orf58, HTATSF1, MTMR2, TCEAL9, NUSAP1, PSMD1, PET100, VBP1, CENPK, FKBP3, HSP90B1, LSM7, KLHL24,
NEURL1, DHX40, ACTL6A, CSDE1, NEUROG3, SELENOF, DDX1, COPB2, DNAJC10, HMGB1, MMADHC, TARDBP, DPP4, UQCR11, TBL1XR1, DCAF13, STAG2, GDI2, HSP90AA1, PAIP1, TMEM256, SUCNR1, TOP2A, C12orf57, GALNT3

Down-regulated or lower (250):
A4GALT, AARS1, ABCC3, ABR, ADCY3, AGAP1, AGPAT3, AGRN, AHNAK, AHNAK2, AHRR, AMOTL2, ANK1, ARHGEF11, ARHGEF2, ARL4C, ATP11A, ATP2A2, ATXN1L, BCAM, BCL2L1, BCL9L, BHLHE40, BLTP2, BMI1,
C1orf116, CALB2, CARS1, CAVIN1, CCND1, CCNL2, CD44, CDH3, CEMIP, CES2, CLDN2, COL17A1, COL18A1, COPG1, COTL1, CREBBP, CRIM1, CRKL, CTDSP2, CUX1, CX3CL1, CXCL16, CYFIP1, DDI2, DDIT4,
DDX11, DDX19A, DIDO1, DLST, DNAJA3, DNASE2, E2F4, EIF4G1, EP300, EPAS1, EPHA1, EPHA2, EPHB6, EPPK1, EPS8L2, ERRFI1, ESYT1, ETS2, EXT1, FAM120A, FER1L4, FLNB, FOSL2, FOXK2, FOXQ1,
FURIN, GALNT10, GALNT6, GATA6, GJB3, GLB1, GPRC5A, GRHL2, GRN, GTPBP2, H1-0, HIRA, HK2, HKDC1, HNRNPF, HPDL, HSPG2, HYOU1, IGSF3, IQGAP3, IRS1, ITGA3, ITGB4, ITGB5, JUN,
KCNAB2, KCNQ1, KHNYN, KIAA0040, KIFC3, KIRREL1, KLHDC7A, KLHL36, KRT80, LAMB3, LAMC1, LAMC2, LENG8, LIPG, LIPH, LMNA, MAP4, MARS1, MARS2, MCM2, MCM4, MEF2D, MFN2, MICAL2, MKNK2,
MMP15, MSN, MYBBP1A, MYC, MYO19, MYO1D, NACC2, NADSYN1, NAT10, NCEH1, NFE2L1, NOL6, NOP2, NPC1, NTSR1, NUP188, NUP210, NUP214, NUP62, PABPC4, PACSIN2, PASK, PCDH1, PCK2, PDGFB,
PFAS, PFKFB3, PKD1P1, PKP3, PLAUR, PLEC, PLXNB2, PMEPA1, PODXL, POFUT1, POLR1A, POLR1G, PPARD, PPP1R15A, PPP1R26, PPP6R1, PPRC1, PRAG1, PRPF8, PRR5L, PTGFRN, PVR, PYGB, QSOX2, RAB11FIP1,
RAET1L, RAPGEF1, RBMS2, RNF4, RNF43, RRP12, SCARB1, SCNN1A, SEMA4B, SESN2, SF3B3, SGSM2, SH2D3A, SH3BP2, SH3BP4, SH3TC2, SLC16A5, SLC1A4, SLC23A2, SLC25A4, SLC2A1, SLC35B4, SLC3A2, SLC41A1, SLC45A4,
SLC46A1, SLC6A9, SLC7A1, SLC7A5, SLC7A7, SLC9D1, SMAD3, SMAD6, SNRNP200, SNTB1, SRXN1, ST3GAL1, STAT6, TAP2, TBC1D2, TBL1X, TGFBR2, TGOLN2, TLE1, TLN1, TM9SF4, TMBIM1, TMEM127, TNFRSF1A, TNFRSF21,
TNRC18, TNS4, TRAP1, TRIM14, TRIM25, TUFT1, TWNK, TXLNA, TXNIP, UBN1, UHRF1, URB1, URB2, USP36, VCL, VEGFA, WARS1, WASH5P, WDR91, XPO6, ZDHHC5, ZDHHC7, ZNF185, ZNF263, ZZEF1

Study: GSE163175
